Organism: Homo sapiens
Source: Enrichr library HDSigDB Human 2021
Set type: gene signatures collected for Huntington's disease research
Resource: https://www.hdinhd.org/

Genes (22):
AHCYL1, ARID4B, BCKDHB, CALD1, CAMK2B, CCL27, CPNE9, ERC1, ERC2, EXPH5, IGSF5, MARCHF5, MRI1, PCP4, PHKB, RAB33B, SGIP1, TP53BP1, TRH, UBA6, UBQLN2, UBQLN4

Gene list: Differentially Expressed Insoluble Proteins In Cerebral Cortex Of 8 Wk R6/2 Mice PXD004973
